CPC016 MCF7 24H-pyrrolidinedithiocarbamate ammonium-10.0
Homo sapiens, Enrichr library LINCS L1000 Chem Pert

Set type: genes differentially expressed after treatment with a drug or compound
Resource: https://clue.io/

Up-regulated or higher (88):
ABI2, ADCY9, ADRA1A, AK2, ALDOB, AMZ2, ANGEL2, ANKRD12, ANXA2P1, ANXA2P2, AOX1, APEH, APOE, ARHGEF2, ASB4, ATP5MG, ATXN7L1, BGN, BUB1, CACNA1G, CAPG, CASKIN2, CCDC144A, CCL5, CD81,
CDC42EP1, CDH10, CDHR1, CDKN2D, CFH, CHD1L, CHKB, CHST3, CLDN7, CLN3, CTBS, DTL, EDEM3, ELL, ENDOU, EP300, ERGIC3, ESR1, FOXF1, GAPDH, GLI2, GPC1, GYS1, H2BC8, HCG4B,
HHLA1, HNF4G, HSPH1, IGHM, IL16, IQGAP1, ITGA5, ITGA6, KANSL2, KAT7, KRT31, LIMCH1, LLPH, LOC100499177, LOXL1, MAGEB2, MAU2, MBNL1, MELK, MLNR, OR2W1, PAGR1, PKP3, PMM2, PRR5,
PRY, PTK2B, QTGAL, RABL6, RBMS1, SH3BP5, SMC1A, SNHG20, SPDL1, SYNGR3, TBC1D1, UBQLN2, ZNF586

Down-regulated or lower (42):
ACTB ADAMTS7 AGGF1 AHCYL2 ALOX12 ALOX12B ANKRD2 APAF1 APOE ARL6IP4 ASB1 ATP6V0A1 BACH1 BMP7 BTD BTN3A1 CBFA2T2 CCHCR1 CD47 CDH18 CHST3 COPS7B CPNE6 DDX6 EIF4G1
FERMT2 FRAT2 FXYD3 GFUS GINS3 GPX7 HLA-DMA LSM14A MARS1 NET1 NOS2 OPLAH PPBP SATB1 TFDP1 WNT6 ZNF329
